Set: BRD-K08417745_SID 26681509_SKMEL28_6.0_h_88.8_um
Species: Homo sapiens
Database: Harmonizome dataset LINCS L1000 CMAP Signatures of Differentially Expressed Genes for Small Molecules
Set type: small molecule perturbation
Association: gene-small molecule associations by differential expression of gene following small molecule perturbation
Measurement: gene expression by L1000 assay

Increased expression (89):
RTN1, IPO13, ZMYM2, GADD45A, HERPUD1, HMOX1, GUSBP3, LYPD3, NOX4, PAPSS2, CRABP2, AMIGO2, MME, LDOC1, PRKACB, TBC1D31, CEMIP, LIMCH1, ITGA4, XPOT, CALML3, MTHFD2, S100P, SEL1L, CLGN,
POSTN, GFPT1, ARHGEF2, MYBL1, CYP1B1, KRT14, 1060P11.3, DDIT4, TSC22D3, SESN1, NIBAN1, MAP1B, EPAS1, SDC1, SLC7A11, TRDV3, SLC38A1, STC2, S100A8, HBD, CEP15, ASNS, GABRP, PPP1R3C, DDIT3,
GREM1, CHST15, SPOCK1, MARS1, SFTPC, MMP7, AQP3, NPTX2, IFRD1, TRPS1, PLEKHM1, AARS1, ANXA4, PCSK1, GADD45B, LPAR6, GCLM, CAST, SYNE2, CD38, CEACAM6, CPE, HBB, KRT15, PCK2,
ITGBL1, CNPY3, SHMT2, TGFA, CD44, NEBL, SULF1, TRIB3, TLR4, ARG2, HOPX, CSTA, TRD, INPP4B

Decreased expression (50):
- AK1 (adenylate kinase 1)
- AKAP12 (A-kinase anchoring protein 12)
- ALDH1A1 (aldehyde dehydrogenase 1 family member A1)
- AURKA (aurora kinase A)
- BEX3 (brain expressed X-linked 3)
- CAPN3 (calpain 3)
- CCNA2 (cyclin A2)
- CCNB1 (cyclin B1)
- CDH2 (cadherin 2)
- CKB (creatine kinase B)
- COL6A1 (collagen type VI alpha 1 chain)
- COL9A3 (collagen type IX alpha 3 chain)
- CYCS (cytochrome c, somatic)
- DDX3Y (DEAD-box helicase 3 Y-linked)
- DMD (dystrophin)
- ECI2 (enoyl-CoA delta isomerase 2)
- ERAP2 (endoplasmic reticulum aminopeptidase 2)
- EXOSC4 (exosome component 4)
- F2RL1 (F2R like trypsin receptor 1)
- F3 (coagulation factor III, tissue factor)
- GATM (glycine amidinotransferase)
- GOLGA8A (golgin A8 family member A)
- HPGD (15-hydroxyprostaglandin dehydrogenase)
- HS3ST1 (heparan sulfate-glucosamine 3-sulfotransferase 1)
- IGF2BP3 (insulin like growth factor 2 mRNA binding protein 3)
- ITM2A (integral membrane protein 2A)
- LBR (lamin B receptor)
- MATN2 (matrilin 2)
- MSX1 (msh homeobox 1)
- MTUS1 (microtubule associated scaffold protein 1)
- MXRA7 (matrix remodeling associated 7)
- OXA1L (OXA1L mitochondrial inner membrane insertase)
- PDZK1 (PDZ domain containing 1)
- PIK3R3 (phosphoinositide-3-kinase regulatory subunit 3)
- PKP2 (plakophilin 2)
- PLA2G2A (phospholipase A2 group IIA)
- PLCB3 (phospholipase C beta 3)
- RARRES1 (retinoic acid receptor responder 1)
- RCHY1 (ring finger and CHY zinc finger domain containing 1)
- SATB1 (SATB homeobox 1)
- SLC26A2 (solute carrier family 26 member 2)
- SRSF6 (serine and arginine rich splicing factor 6)
- ST3GAL5 (ST3 beta-galactoside alpha-2,3-sialyltransferase 5)
- STXBP6 (syntaxin binding protein 6)
- TCEAL9 (transcription elongation factor A like 9)
- TCF4 (transcription factor 4)
- TGFBR2 (transforming growth factor beta receptor 2)
- TLCD3A (TLC domain containing 3A)
- UBE2S (ubiquitin conjugating enzyme E2 S)
- WFDC2 (WAP four-disulfide core domain 2)
